Organism: Homo sapiens
Source: Harmonizome dataset LINCS L1000 CMAP Chemical Perturbation Consensus Signatures
Set type: small molecule perturbation
Association: gene-small molecule associations by differential expression of gene following small molecule perturbation
Measurement: gene expression by L1000 assay

Increased expression (243):
ATP11B, KCNMA1, MLLT3, ATXN10, EIF3D, SLITRK3, CXCL5, ADAM2, DHPS, IPCEF1, PRR16, PANK4, RABIF, PTPN4, EIF2D, AP1M2, TULP2, COL8A1, STK38L, HAUS6, TRIM58, MAPK1IP1L, PPFIA4, ZNF692, FBXO28,
CTPS1, NUDT15, USP32P2, RAD17, TENM1, CNNM1, DTWD1, CDH13, SYN3, BMP8B, HIGD2A, DESI1, LRRC47, CHRM3, ZBED4, GYPA, PCNX4, KLF1, ECSIT, TRPC4, AFDN-DT, SERBP1, PSORS1C1, KANK1, CXCL1,
SLC25A17, IL17A, ZNF146, PWAR5, SLCO1B3, RPL23AP7, PSG3, AP4E1, SKIC3, LDHAL6B, TNFRSF17, IBTK, NLGN4X, QTRT1, OR2J2, NAA50, TSPAN2, PSG9, COL4A1, ZP2, GFI1B, MAGEA4, EMC1, ARHGAP26, ERBB4,
INAVA, SCARF1, FCGR3B, ZBTB38, FGF7, IL1A, ISG20L2, ROR1, LARS1, CMPK1, WDHD1, AICDA, GADD45A, PRL, ASIC3, IMMT, SLC12A6, TTC4, CAPRIN2, XRCC6, CSDC2, PURG, FST, INTS3, UBQLN3,
TES, FBXO34, ZNF202, NABP1, YARS1, ZNF74, SPDL1, NACA2, GRIN2B, USP25, DGKI, CDADC1, RGS7, FASTKD1, PGK2, TEX14, HTR6, SMG7-AS1, CNPY3, FBXW11, RBM41, LECT2, OTUD4, USP48, GLRA3,
FUT1, STAT1, ESRRG, LIMK2, OTOR, EIF3L, ZSCAN31, ZNF214, GLS, ADGRL4, CDC27, PLAA, TESPA1, GREM1, TMEM158, SGMS1, CYLC2, RNASE2, ZIC3, DNM1L, IFNA8, SLC4A1, CERK, TMED7, AUNIP,
TRHDE, TBC1D22B, INTS7, TOPORS, FOXE3, PLA2R1, FRMPD4, CDYL, FOXE1, P2RY1, AOX1, DNAJC11, CACNA1C, PIGV, PAPOLB, ZNF235, DHX15, KDR, SRSF11, LRRC2, LNPEP, CDC42EP3, ZNF234, DGKB, RBM8A,
EPB42, NID1, TRAPPC11, ADD2, FUT8, DRD1, PPM1B, NARS1, DLEU1, KIF17, DDAH1, PAWR, HNRNPA3P1, COL4A2, FCN1, RUNX2, OR6A2, RFX7, TTC13, CD300A, CDKL1, YARS2, MMRN1, RAB23, SNU13,
CLC, TRAPPC8, ZNF813, ZFX, CALCB, COX10, PSG6, ANAPC2, KCNN2, TAF5L, PIK3R2, RAB3GAP1, GRIK3, S100A12, BICRAL, DMP1, GLS2, DAZL, CD2AP, MYBPH, CTAGE1, MYO3A, SRRM1, FEN1, GAS6,
DNAAF2, AHSP, STAP2, MYH8, DHFR, BCLAF1, MGAT4C, MS4A2, MAGEA8, CAAP1, P2RY2, ADAMTS7, ANKRD7, CRYGA, PAQR5, SAC3D1, IL2RB, LEFTY1

Decreased expression (218):
WIF1 NAAA CHMP6 ATP6V0B LSM5 AKT1 LSM6 CLEC10A TIMP2 CIB1 DCLRE1C TMT1A NUP93 MAP3K12 HAT1 ARL3 HPSE2 MBD1 PQBP1 ORMDL2 PNMA2 GLB1 H2AC13 H3-3B MXD3
PDK3 MX2 MFAP4 SOBP PTPRN2 MEAF6 PRKAG1 SS18L2 SEMA4F OCA2 UBE2V1 TP53TG1 PSTPIP1 NUDT18 TIMM17B NOLC1 LYRM9 ATP6V1H ARF5 SMO CCL2 F13A1 FAM174B H2AC14 WBP1L
TRPC4AP AKR1C1 ZFHX2 CIDEA MTUS1 ANPEP SPINK5 LGALS3BP CFI CYB561 CRIP1 FOLR2 SIVA1 UBFD1 IGFLR1 POR CITED1 CA5B SLC35H1 CBR3 BICD2 RAB4A RPA3 PDCD6 F3
HMX1 PLA2G2D ADCY9 SLC16A8 MT1F USP39 MATN1 PDZK1 GAS7 C1QL1 ACVR1 NGRN ATP6V0E2 LRRFIP2 FKBP1B SEC24C DOCK1 SNRPG NAT1 RASL10A CD209 WNT11 SLC16A6 CLN8 OASL
PHKG2 LIMS1 ESPN CIRBP IFT52 CUTC FBXO2 POP5 HDAC11 MAGED2 GLT8D2 VAMP5 NKAIN1 AMFR SFXN3 SLC35D2 LAMTOR5 HOXC4 TPPP3 CDCA4 BEX4 OSBPL1A ACVR1B VAMP8 CFH
EAPP PGRMC1 CETN2 NOD2 ADCYAP1R1 ZNF516 NFU1 PGR MGP PROS1 BCCIP CADM1 AKR1C2 BAG1 HHAT SERPINA3 DUSP14 MTFR1 MMP26 IL1R1 CDS2 IER3IP1 DYNLRB1 MAGEL2 CRABP2
TCAP ELP3 LAGE3 SLC2A10 DLX2 NDUFB11 TLR2 CHPF2 SALL2 PPP4R4 ARHGEF5 FBXO40 MRE11 SERPINA1 CEP131 SNRPD1 MATN4 LMX1B CD226 NDUFB8 YWHAZ AQP7 SGPL1 CIDEC RAMP1
PNLIPRP1 SDF2 ENPP1 UBE2A SPINT3 PMVK CAMKV MPPE1 FN3KRP MT1E RAB4B MCUR1 DCTPP1 EMP1 TLX1 BLTP2 ADCY1 LHX6 PDGFRL GPR153 GAREM1 GJA4 TRAFD1 TMEM14A NPAT
PXMP2 PKNOX2 CYP1B1 LGALSL BPNT2 BEX1 ADIRF ABHD3 TSHZ2 PRR13 MKRN3 TMEM164 COPZ2 MAD2L1BP YAF2 SERPINA6 CNNM2 HADHA

Set: BRD-K94062017
